Organism: Homo sapiens
Source: Enrichr library LINCS L1000 Chem Pert
Set type: genes differentially expressed after treatment with a drug or compound
Resource: https://clue.io/

Up-regulated or higher (108):
ABCA1 ABCA5 ACTG1 ADA ADCYAP1 ADH5 AKR7A2 AMDHD2 ANK1 ANKRA2 ANKRD17 APEH APMAP APOA1 APOE APPBP2 ARHGAP19 ARHGAP22 ASAP2 BAG4 BAIAP2 BHLHE40 BIN3 BIRC5 BNC2
CA5BP1 CA6 CACNA1I CALU CCHCR1 CD40 CFH CLASP2 CLN8 CTRB2 CYP2C9 DDB2 DIPK1A DPM2 DTX2 ECH1 EDEM2 ENDOU EP300 ESR1 ETV2 F13B FDFT1 FOXC2 FRS2
FZD3 GALR2 GMFB GNL3L GTF2H3 HIC2 HTR3A HTR5A IFNW1 IFT122 IL16 INPP5D IQGAP1 ITGA2 ITGB5 ITGBL1 ITIH4 ITPR1 KCNJ12 KCNK5 KCTD14 KHSRP KIF20A L1CAM LIG3
LOC100170939 NOSIP NOX4 NUP133 PDLIM2 PIGF PIK3C3 PIN1P1 PNP PPP2R3C PROS1 PRPF18 PSMB5 PTGES PTK2B RAC2 RAD50 RBMS1 RPAP1 SH3BP5 SHTN1 SLC35B1 SYNGR3 TAF1A TMEM59L
UBQLN2 VCAM1 WSB1 ZNF33B ZWILCH ZWINT ZXDB ZXDC

Down-regulated or lower (168):
AASDHPPT, ABHD2, ACOT13, ACTB, ACTR5, ADAM5, ADCY1, ADGRE3, ADRB2, ADSS2, AFF1, AGXT, ALOX12, ALOX12B, AMBRA1, AMD1, AMH, ANKHD1, ANKLE2, ANKRD12, ANKRD2, ANKRD27, ANPEP, ANXA3, APPBP2,
ARHGAP26, ARHGEF40, ARIH2, ARL1, ARMC8, ARMCX5, ARSB, ASB1, ASRGL1, ASTN1, ATG2B, ATM, ATN1, ATP5MJ, ATP5PO, ATP6V0A1, ATP6V1D, ATP9A, BABAM2, BAD, BCAR3, BCKDHB, BCL6, BTF3, BTN3A1,
C2CD2, CALR, CASP2, CCDC81, CD320, CD33, CD47, CD7, CD84, CD86, CDC14A, CDC16, CDC42EP3, CDH18, CDKL5, CENPA, CES3, CHRNA4, CLDN9, COASY, COL5A1, CREBL2, CROCC, CRYBB1, CSTF1,
CYB5B, CYP1A1, DAXX, DBN1, DCAKD, DDOST, DEGS1, DEPDC5, DHX9, DLX4, DUSP3, DYRK1B, EED, EEF1D, ELF5, EPB41L4B, EXTL1, FAM162A, FASTKD2, FBRS, FGF18, FGFR2, FOLH1, FRAT1, FRAT2,
FXYD3, GABRA5, GABRG2, GAS7, GFI1B, GIP, GK, GLOD4, GNAS, GNB3, GNPAT, GNPDA1, GPATCH3, GPR37L1, GPX7, GUCY1A2, GZMA, H2AC4, H2BC5, H3-3B, HGF, HMGCS1, JADE2, JMJD6, KHDC4,
KIF14, KIFBP, LAGE3, LSR, MACF1, MNAT1, MSH6, MYL9, NRSN2, NRTN, NUSAP1, OXCT1, PAFAH1B3, PEX11A, PIN1, PIP4K2B, PPP1R13B, PPP1R14B, PRKACA, PSME2, REEP4, RETREG2, RPS6, RRN3, RXYLT1,
SATB1, SGF29, SLF2, SNCA, SOX11, ST3GAL5, STAT5B, TACC2, TENT5A, TFDP1, TIMM10B, TIMM17B, TOR1A, TPD52L2, UBE3C, WDR83OS, YJU2, ZC2HC1C

Gene list: CPC008 MCF7 24H-ncgc00185090-03-10.0
